Gene list: CPC015 A375 6H-bibx 1382 dihydrochloride-10.0
Species: Homo sapiens
Database: Enrichr library LINCS L1000 Chem Pert
Set type: genes differentially expressed after treatment with a drug or compound
Resource: https://clue.io/

Up-regulated or higher (74):
ACVR1B, APOE, CGGBP1, LOC100508797, HESX1, SMC1A, EIF1AX, PTK2B, DNTTIP2, ERAP1, RHOV, BLOC1S1, CCR3, SGF29, GRID2, DCTN5, CRY2, DCAF11, GOLGA2, H2AC11, FMO2, GPAA1, DENR, AHSA1, C2orf72,
RNPS1, CRB1, UTP25, AIMP2, BLNK, CALM1, ADAM11, HMX1, BET1, DCAF6, EIF4B, BRCA2, C6orf62, NXT1, BCL11A, JUN, CNR1, ASRGL1, CYP4A11, CALHM2, ABCC6, COL10A1, RMC1, ERLIN1, H2BC8,
H4C4, TEX10, ACVRL1, CACTIN, CREB1, SRC, XPO7, KCNJ12, CBLL1, DSG2, ACOT9, APOB, GPER1, ARTN, C2CD5, ABCC8, AAK1, PODNL1, HERC6, BTN3A3, NOTCH1, ERG, CDC45, DDX60

Down-regulated or lower (66):
- ABHD2 (abhydrolase domain containing 2, acylglycerol lipase)
- ADRA1A (adrenoceptor alpha 1A)
- AGXT (alanine--glyoxylate aminotransferase)
- ALOX5AP (arachidonate 5-lipoxygenase activating protein)
- ARHGAP26 (Rho GTPase activating protein 26)
- ASF1A (anti-silencing function 1A histone chaperone)
- ATP2A3 (ATPase sarcoplasmic/endoplasmic reticulum Ca2+ transporting 3)
- BBIP1 (BBSome interacting protein 1)
- BCLAF1 (BCL2 associated transcription factor 1)
- BRD3OS (BRD3 opposite strand)
- CCDC15 (coiled-coil domain containing 15)
- CCND2 (cyclin D2)
- CD7 (CD7 molecule)
- CDC14A (cell division cycle 14A)
- CDC14B (cell division cycle 14B)
- CDKN1A (cyclin dependent kinase inhibitor 1A)
- CHRNA4 (cholinergic receptor nicotinic alpha 4 subunit)
- CLTB (clathrin light chain B)
- COPS7B (COP9 signalosome subunit 7B)
- EGOT (eosinophil granule ontogeny transcript)
- ENPP1 (ectonucleotide pyrophosphatase/phosphodiesterase 1)
- ERBIN (erbb2 interacting protein)
- FAM234B (family with sequence similarity 234 member B)
- FASTKD1 (FASTK mitochondrial RNA regulator 1)
- FKBP1A (FKBP prolyl isomerase 1A)
- GP2 (glycoprotein 2)
- HDAC6 (histone deacetylase 6)
- IGFBP1 (insulin like growth factor binding protein 1)
- IL16 (interleukin 16)
- IQCH (IQ motif containing H)
- ITGA2B (integrin subunit alpha 2b)
- ITGA5 (integrin subunit alpha 5)
- ITGA6 (integrin subunit alpha 6)
- KLK13 (kallikrein related peptidase 13)
- LOX (lysyl oxidase)
- LPGAT1 (lysophosphatidylglycerol acyltransferase 1)
- MBNL1 (muscleblind like splicing regulator 1)
- MIS18A (MIS18 kinetochore protein A)
- MLNR (motilin receptor)
- MPP3 (MAGUK p55 scaffold protein 3)
- MTCL1 (microtubule crosslinking factor 1)
- NOP14-AS1 (NOP14 antisense RNA 1)
- NPRL3 (NPR3 like, GATOR1 complex subunit)
- NRIP3 (nuclear receptor interacting protein 3)
- NRXN2 (neurexin 2)
- OAZ2 (ornithine decarboxylase antizyme 2)
- OR10J1 (olfactory receptor family 10 subfamily J member 1)
- POU4F2 (POU class 4 homeobox 2)
- PPFIBP2 (PPFIB scaffold protein 2)
- PPIA (peptidylprolyl isomerase A)
- PPIB (peptidylprolyl isomerase B)
- PPID (peptidylprolyl isomerase D)
- PPWD1 (peptidylprolyl isomerase domain and WD repeat containing 1)
- PRNP (prion protein (Kanno blood group))
- PRR16 (proline rich 16)
- PTPRJ (protein tyrosine phosphatase receptor type J)
- TAPBPL (TAP binding protein like)
- TAX1BP1 (Tax1 binding protein 1)
- TBC1D1 (TBC1 domain family member 1)
- TBPL1 (TATA-box binding protein like 1)
- TGM3 (transglutaminase 3)
- TXNRD1 (thioredoxin reductase 1)
- VIPAS39 (VPS33B interacting protein, apical-basolateral polarity regulator, spe-39 homolog)
- ZFAND5 (zinc finger AN1-type containing 5)
- ZNF821 (zinc finger protein 821)
- ZNF83 (zinc finger protein 83)
